Organism: Homo sapiens
Source: Harmonizome dataset LINCS L1000 CMAP Signatures of Differentially Expressed Genes for Small Molecules
Set type: small molecule perturbation
Association: gene-small molecule associations by differential expression of gene following small molecule perturbation
Measurement: gene expression by L1000 assay

Increased expression (15):
1060P11.3 BIRC3 CD83 DUSP14 HLA-B HLA-F HLA-G ISG20 LCP1 MAP2K3 PCP4 PLD3 PRAME RELB SERPINF1

Decreased expression (40):
- PRSS3 (serine protease 3)
- H2BC8 (H2B clustered histone 8)
- SERPINB1 (serpin family B member 1)
- CCNF (cyclin F)
- DACH1 (dachshund family transcription factor 1)
- KPNA2 (karyopherin subunit alpha 2)
- CDCA3 (cell division cycle associated 3)
- CENPA (centromere protein A)
- NEK2 (NIMA related kinase 2)
- ENG (endoglin)
- CENPE (centromere protein E)
- MMD (monocyte to macrophage differentiation associated)
- PIMREG (PICALM interacting mitotic regulator)
- DEPDC1 (DEP domain containing 1)
- GTSE1 (G2 and S-phase expressed 1)
- TFPI (tissue factor pathway inhibitor)
- CDC20 (cell division cycle 20)
- RBP4 (retinol binding protein 4)
- RAP1GAP (RAP1 GTPase activating protein)
- PSRC1 (proline and serine rich coiled-coil 1)
- DLGAP5 (DLG associated protein 5)
- CENPF (centromere protein F)
- PROM1 (prominin 1)
- ASPM (assembly factor for spindle microtubules)
- XPNPEP1 (X-prolyl aminopeptidase 1)
- CXCL12 (C-X-C motif chemokine ligand 12)
- TM4SF1 (transmembrane 4 L six family member 1)
- HMMR (hyaluronan mediated motility receptor)
- AURKA (aurora kinase A)
- KIF20A (kinesin family member 20A)
- UBE2C (ubiquitin conjugating enzyme E2 C)
- MKI67 (marker of proliferation Ki-67)
- BUB1 (BUB1 mitotic checkpoint serine/threonine kinase)
- GPSM2 (G protein signaling modulator 2)
- PLK1 (polo like kinase 1)
- LGALS4 (galectin 4)
- UGT2B28 (UDP glucuronosyltransferase family 2 member B28)
- F2RL1 (F2R like trypsin receptor 1)
- ADIRF (adipogenesis regulatory factor)
- NDC80 (NDC80 kinetochore complex component)

Gene list: BRD-A71390734_4-Demethoxydaunorubicin hydrochloride (65)_HT29_6.0_h_0.08_um
